PPP1R8
Homo sapiens, CM4AI KOLF21J CRISPRi Gene Perturbation Atlas, Harmonizome

Up-regulated genes (289):
VENTX, RNF126, GYPB, XCL1, MRPS6, ECHDC1, P2RX1, CAPN3, BFAR, SEPTIN14, ALG10B, PLA2G10, PCDHGA1, CYP2J2, INSL3, WNT4, WIPF2, TWIST1, NR4A2, ZC3H15, MYLK4, IRX4, SSMEM1, TRAP1, UBE2D3,
DLAT, SEC24A, ACADL, ALDH1A1, KCNK10, TOR1A, ACTL10, FAM107A, SIAH3, APMAP, SRPK1, HEPHL1, MMP3, C10orf105, LHFPL2, UNC13C, KCNA2, KRT86, NUDT22, HGD, PKLR, TMPRSS11F, FSTL5, IDI2, ZDHHC4,
BSG, ZFX, NGB, NYAP2, MRC1, SPDYE2, RIBC2, ZNF343, TSPYL2, NPPC, SMIM36, GJD2, METTL25, SPINK14, TNK2, ETV2, TMEM229A, CHI3L2, NCR3, HCRTR1, RAD51C, GNAT2, LY86, SLITRK6, KLHDC1,
TBPL2, TENM3, PCDHA8, SPON2, GJA1, TMEM186, CDC42EP5, COL14A1, TOMM7, PRDM1, KCNK15, MAP1A, NCKAP1L, EZHIP, BCAS1, GPR137B, PRRG4, CLDN19, HLA-DMB, PPP6R2, REEP4, COLEC10, LDHD, MON1B, ATP6V1B1,
RBM27, TMC2, RIT1, PRSS54, MYRFL, TIMM8A, PDF, NCAPH, PCDHA3, ADAM9, GEMIN6, B3GALT4, SUSD2, GDF10, EPB41L1, CTRL, CHRDL2, CFAP119, GRM6, SPACDR, TDRD6, CNDP2, SPDEF, TCAP, VSIG1,
LOC102723971, IER5L, CLUL1, CCDC177, CDK20, ALDH3A1, CTTNBP2NL, CERS1, SYNPR, FCER1G, STING1, DAZAP2, CSRNP1, TMEM225B, CACNA1B, GARIN1A, CSTB, ZNF597, FOXP2, MRPL48, MASP2, ESRP1, CBX8, RBP5, CERS3,
BTBD16, PCDH12, CFAP58, CMBL, CAMK2N1, POLR2D, CCDC59, PGLYRP1, NPIPB15, DNAJC2, MEIG1, LOC124900192, TNFSF13B, CMKLR1, ALG2, LRP8, ARG2, DKK2, TNFRSF18, CTNNA1, NTSR1, DNAH6, RNF167, SDHD, KLF5,
CTSH, SLC24A5, AGXT2, DLK1, MRPL46, TNFRSF9, MAGEB17, MEPE, TRIM63, TP53INP2, C2orf66, C9orf152, HEY1, GTF2A1L, C6, EXOC3L2, LPAR6, XPR1, GJA5, SERPINA11, OR2J2, VSTM2A, ACHE, COX8C, METTL24,
ACTR3C, CLDN23, NDUFC1, ATP6V1F, ANXA6, MLC1, FRAT1, H2AC25, SLC39A14, SUN3, RPS19, S1PR5, IRX5, DDX18, TRNT1, GGT5, TIGD2, RP1, MS4A6E, ARF3, PHF23, ABCG5, PRDX6, ADGRF5, CACNG2,
HRH1, TRPM2, ACP7, PSTPIP1, RIPK3, FLNC, FOXA2, TTC39B, SCARF1, IGFL4, ADRA1D, VMO1, C10orf88, MTERF3, IGFL2, SDHA, C1QL3, PI15, VWF, IL21R, MYH7B, KLF1, PRKAB2, PCDHB15, RTL9,
CNNM1, GMPR, MT1G, PILRB, PPID, AMH, RAMACL, CALHM3, MAPK3, BHLHA9, PIGZ, GHRHR, TSPAN19, FAM90A1, CYB5A, SLC8B1, TNFRSF13B, MUSK, CERKL, DDTL, MT1H, MOB2, OR1R1, TNNT3, SP100,
CD164L2, TMEM215, C9orf85, IFI16, HMGCLL1, EPHA10, ZNF804A, DYRK1B, TNFRSF6B, STRIT1, ORC1, S100A13, UQCC5, SKAP1
